Organism: Homo sapiens
Source: Enrichr library Sciplex Drug Perturbation Signatures 2025
Set type: genes differentially expressed after treatment with a drug or compound
Resource: https://jaspar.elixir.no/

Up-regulated or higher (497):
AAGAB, ABCA8, ACER3, ACSM3, ACTR2, ADAR, ADGRB3, ADGRV1, ADNP, AGAP1, AK3, AKAP10, AMBRA1, AMFR, AMMECR1, ANGPT1, ANKRD13A, ANKRD13C, ANKRD17, ANKRD28, AP2B1, AP2S1, AP3B1, APRT, AQR,
ARFGEF1, ARHGAP11B, ARHGAP18, ARID1A, ARID1B, ARIH1, ARIH2, ARMH3, ASH1L, ATAD2B, ATOX1, ATP1A4, ATP2A2, ATP2B1, ATP5PB, ATP7A, ATP7B, BACH2, BAZ2B, BCAT1, BICRAL, BLTP1, BMAL2, BMPR2, BRD1,
BRD4, BRIP1, CALR, CALU, CAMK2G, CANX, CAPN15, CATSPERB, CBFA2T2, CCDC125, CCNI, CCNY, CD151, CD44, CD58, CDC25C, CDC37, CDK17, CDK19, CENPF, CERS6, CFH, CHD1, CHD6, CHML,
CHSY1, CLASP2, CLOCK, CLSTN1, CLYBL, CNOT6, COP1, COPA, COPE, CORO1C, CPQ, CR1L, CREB1, CREG1, CSDE1, CSE1L, CSPP1, CTDSPL, CUL1, CXXC5, CYBRD1, CYFIP1, DCAF10, DCAF6, DCHS2,
DCP2, DDI2, DDTL, DDX6, DENND1A, DENND1B, DHCR7, DHRS3, DHX29, DHX32, DHX34, DIPK1A, DLG1, DMXL1, DNA2, DNAJC1, DOCK8, DROSHA, DYM, DYNC2I1, ECE1, EDEM3, EHBP1, EIF3A, EIF3B,
EIF3L, EIF4G3, EIF5, ELP4, EPB41, EPS15, ERCC1, ESYT2, ETV6, EXOC1, EYA3, FAM133B, FAM13A, FAM184A, FAM20B, FANCI, FAR1, FASN, FBXL20, FBXL5, FBXO11, FBXO34, FBXO42, FER, FGD6,
FHIT, FIP1L1, FLNB, FNBP4, FOXK1, FOXP1, FRYL, FTH1, FTL, FYCO1, GABRG3, GALK2, GATAD2A, GBE1, GDF15, GGA1, GLG1, GMEB1, GMPR, GNAQ, GNPDA1, GOLGA4, GOLGB1, GOLIM4, GPATCH2L,
GPBP1L1, GRB2, GRID1, GTF2I, GULP1, HELZ, HERC1, HERC2, HIP1, HM13, HNRNPA3, HNRNPF, HOOK3, HS2ST1, HS3ST3A1, HSP90B1, HSPA5, HYCC2, IKBKB, INPP5B, IPO9, IQGAP1, IREB2, IRF2, ITCH,
ITM2C, JPT1, KANSL1, KAZN, KDM2A, KDM5B, KHDRBS1, KIAA1328, KIF13A, KIF1B, KIF2A, KIF5B, KLC4, KLF3, KLHDC10, KLHL20, KLHL22, KLHL24, KPNA6, KRT19, LAMP1, LAMP2, LAPTM4B, LARP4B, LARS1,
LNPK, LNX1, LOC112694756, LPGAT1, LRBA, LRIF1, LRP10, LSM4, LTBP1, LYN, MACC1, MAD1L1, MAN1A1, MAP1B, MAP2K5, MAP4, MAP4K3, MAPK1, MAPK14, MARCHF3, MARCHF6, MAU2, MBNL2, MCAM, MCF2L2,
MCM9, MDC1, MED13, MEF2A, METTL21A, MFSD12, MGAT5, MINK1, MKI67, MOB1B, MORF4L1, MRPL13, MRPL4, MYADM, MYO18B, MYO1D, MYO9B, MZF1, N4BP2L2, NBAS, NCAPD2, NEDD4, NEDD4L, NENF, NFATC2IP,
NFIA, NGLY1, NIBAN2, NMU, NQO2, NRAS, NSUN6, NUCB1, NUP42, NUP98, NUSAP1, ODR4, OSBPL6, OXSR1, P4HA1, PCMT1, PCMTD1, PCNT, PDE4DIP, PDIA6, PDS5A, PFKFB4, PHF3, PHGDH, PI4KA,
PIEZO1, PIK3C2A, PIK3CA, PIP5K1C, PITRM1, PLD3, PNN, PPARD, PPIG, PPP1R12B, PPP1R9B, PPP6C, PRAME, PRKN, PRP4K, PSMB2, PTH2R, PTK2B, PTPN4, PUM2, R3HCC1L, R3HDM2, RAB2A, RAB31, RAB7A,
RABEP2, RABGAP1, RABGAP1L, RACK1, RAD51B, RAI14, RANBP2, RAPGEF2, RBFOX2, RBM20, RBM5, RBSN, RCC1L, RFX2, RHAG, RICTOR, RINT1, RLF, RNASE1, RNASE3, RNF115, RNF216, RNF34, RNF38, RPAP3,
RPL12, RPL23A, RPL27A, RPL3, RPL32, RPL35A, RPL37, RPL6, RPLP1, RPLP2, RPN2, RPS11, RPS12, RPS14, RPS16, RPS2, RPS21, RPS25, RPS3, RPS5, RPS6KA5, RPS6KC1, RPS9, RPSA, RSRP1,
RTN3, RUNX1, SARS2, SCAF8, SDF4, SDHA, SEC24A, SEC24B, SEL1L, SEL1L3, SENP6, SENP7, SERBP1, SERPINB6, SET, SFMBT2, SFPQ, SH3GL1, SIK3, SIL1, SKA2, SKA3, SLC16A1, SLC1A5, SLC25A12,
SLC2A3, SLC35G2, SLC38A1, SLC39A14, SLC6A8, SLC7A11, SMC4, SMC6, SND1, SNX1, SNX29, SNX5, SORBS1, SORT1, SOS2, SPAG9, SPC25, SPRED2, SQSTM1, SRSF11, STIL, STMN1, STX12, STX5, SUMF1,
SUPT16H, SURF4, SWI5, TBCK, TDRD3, TEAD1, TENT4A, TFDP1, THOC2, THSD4, TLE5, TMEM161B, TMEM41B, TMOD1, TMOD3, TMSB10, TNFRSF1B, TNIK, TOMM22, TOP2A, TOPBP1, TP53BP1, TRAM2, TRAP1, TRAPPC8,
TRAPPC9, TSPAN14, TUT4, TUT7, UBAP2, UBE2B, UBE2D2, UBE2E1, UBE2K, UBR2, UBR5, UGGT1, UIMC1, UNK, URB1, USP15, USP32, USP34, USP42, USP7, VDAC1, VPS13B, VPS13C, VPS41, VWA8,
VWDE, WASL, WDPCP, WDR43, WT1, WWOX, XPO7, XPR1, XRRA1, YARS1, YDJC, ZBTB35, ZCCHC7, ZFAND3, ZFAND6, ZFR, ZKSCAN1, ZMIZ1, ZNF280D, ZNF638, ZNF644, ZNF787

Down-regulated or lower (500):
TUSC3, UBAC2, FLVCR1, USP6NL, SNRPG, EVI5, ZEB1, TXNRD2, DPP8, ZFPM1, PPM1E, UBE4B, TFCP2, CDC45, XRCC5, PLCL1, LUZP1, STAT5A, TRAPPC10, SHPRH, UBAP2L, ZNF407, CDC14A, HSP90AA1, DOCK9,
SLC25A1, SREBF2, ABHD2, ZNF431, PARP1, SERP1, COMMD10, TRIM24, MICAL3, ITSN2, RBM19, DDX46, ZEB2, TATDN1, G3BP1, PANK2, CSTPP1, PIKFYVE, SDHAF3, TRPC4AP, POLR3A, EIF4G1, ZNF518A, SRPK2, LARGE1,
CEP57L1, STAG2, DSCAM, TET2, XRN2, CERT1, LIMS1, SLC44A5, VRK3, MCM6, SEPTIN7, GABRE, MRPS18B, MED13L, SOX5, RAPGEF1, AFG2A, SETD2, GLB1, TMEM230, UBE2L3, BAZ1A, HADHA, KPNB1, SNTA1,
POLA1, KPNA3, CHST11, CA8, CBL, ZSCAN5A, PCBD2, PHKB, NCOA1, ASPH, GGPS1, RPL30, CUL2, PKP4, TBL1XR1, CFAP299, CWF19L2, RALY, PUS7, NF1, RBBP4, GMDS, CCDC91, TFR2, SIPA1L3,
ANXA1, MAML2, ZNF207, JARID2, HMGB1, FAM168A, NLRP1, CDK6, CEP290, RPL23, SREK1, ABL2, CLIC1, HSP90AB1, SSX2IP, RIPOR3, CYB5B, ICE1, ECHDC1, FBXO28, ZNF292, PRR16, BCOR, KRT18, RTN4,
E2F3, CFDP1, CUX1, PPP6R3, ZFYVE9, NFX1, PUM3, PARVB, BRAF, GDA, TRAPPC12, BICD1, ATG13, LPIN1, DEPDC5, REEP3, SINHCAF, PNPT1, MAP3K3, ITGB5, NAMPT, NDUFA10, HDAC1, ALDH1A2, GGNBP2,
CFLAR, AGPS, ERCC8, NRDC, ANK3, ARL15, MLH1, CDC42BPA, RO60, WNK1, RBM25, RTF1, AIFM1, SEPTIN9, PCDH9, MUSK, AOPEP, MPP2, MMAB, XPO5, UBR1, MAP3K2, ASPM, MBD5, SIPA1L1,
CNTNAP2, PRPF3, ZFPM2, HNRNPC, UBR4, ENO1, LRP12, STARD4, BICD2, ARHGAP6, HIBADH, CDYL, RPL7, UBL4A, ARHGAP21, MBOAT1, NONO, ACTN4, PCSK7, UHRF2, PFKFB3, ASCC2, CYP20A1, AUH, PRKCA,
CHD7, ZZEF1, PPP4R3A, GLO1, ATP5F1B, VEZT, RBM6, BLTP2, SMCHD1, PBRM1, YIF1B, TSC2, SMYD3, CEP192, KIF20B, ASH2L, PDLIM5, ZBTB44, LSM14A, FKBP5, UBE2D3, SAMSN1, SPPL3, PSMD14, YBX1,
PISD, ASAP1, JAK2, AATF, VMP1, MRPS27, NPTN, STAU1, NSMCE2, WARS1, H2AC6, BOD1L1, KLHL23, KARS1, STXBP5, FASTKD1, MBNL1, SMG6, TRIM27, SPTA1, NOL9, VTI1A, MYO16, SSBP3, TYW1B,
WDFY2, ZFP36L2, JMJD1C, CNNM4, THUMPD1, TMEM33, NT5C3A, SRBD1, POT1, LIN28B, IGF2BP2, NIBAN1, OGDH, DAPK1, PHYKPL, PRPF40A, CREBBP, BAZ1B, VKORC1L1, SLC25A21, CHLSN, ZCCHC17, INSIG1, GAPDH, SSH2,
SNX9, UBE3A, CCT7, SMC1A, INO80, RSL24D1, ABHD18, EEF1A1, HNRNPA2B1, DGCR2, GSE1, WDR45, PIK3CB, TPM4, TAF1, SACM1L, MAN1A2, EXPH5, XRCC2, SCFD2, DDX10, DENND5A, ATG10, PPP2R2A, H2AZ2,
ZC3H7A, SUMO2, SRPK1, EEF2K, DMD, COLGALT2, FLNA, ZNF609, ABL1, TMEM87A, METTL15, TAOK1, BTBD7, CSTF3, PTGES3, SEC16A, YWHAQ, KAT2B, CEP104, NFIB, MYB, RCOR1, DNAJC11, NRF1, RPL35,
RELN, HBG2, ZNF846, IGF2R, CALN1, ZNRF3, CLTC, PICALM, RHBDD2, CLTCL1, ABCC5, MOB3B, ICE2, RUVBL2, SON, GFPT1, RAB10, KTN1, MED27, SQLE, CNOT10, BAG4, ZMYM4, RABEPK, TENM1,
CNKSR3, TAGLN2, PIP5K1B, NOL4L, TNRC6B, NUP160, SCARB1, STAT1, SLC20A2, SS18L1, LMBRD2, SYK, CFAP161, ANXA7, NDUFS4, SERINC5, CLASP1, CEP295, RTF2, PLIN3, CDC123, SLC20A1, SMARCA2, MSH3, PPHLN1,
PDE3B, ZNF804B, CDC27, H2BC15, PCCA, PARP4, EIF2B3, CRY1, FOSL1, FAM120B, HSPA9, MYT1, RIPK1, PRKCSH, RPAP2, CHD9, SETD5, RALGAPA1, PABPC1, EIF3M, ARTN, RORA, RBM26, LARP1B, IMMP2L,
TCF12, IPO7, SMARCC1, PRPF4, ACO2, SSBP2, LMBR1, PTPRJ, NLN, ZNF611, SMURF2, CCM2, SPTLC2, SCG3, ITPR1, RSBN1L, SPIDR, RABEP1, KNTC1, BMP2K, NEK1, PLEKHA8, EML4, GTF2E2, FAF2,
H3-3B, CADM2, NUP214, AKIRIN1, B2M, TESK2, KANSL1L, UBE2N, TMEM245, SACK1A, CASP3, ATXN10, CPED1, COX8A, ROCK1, FAM120A, WDR4, MFN2, ESRRB, PRKCB, TNPO3, MORF4L2, ELOVL5, TIMP1, TRPS1,
TPR, HBE1, TMEM131L, ANP32B, SEPTIN11, SDHC, CNOT2, RERE, ACOX1, EIF3H, GPAT4, COMT, DNMT1, CMC1, WASHC4, FAM13B, GOLPH3L, SNAP29, TUBB, KIFC3, LARP1, AK2, NUDC, YES1, LMNB2,
POLR1A, HECTD1, FGF13, PHACTR4, EIF4G2, GTF2IRD1, ABCA3, MAPKAP1, NUP43, SKIC3, CBFA2T3, PLOD3, DNAJC10, ST3GAL3, VIM, TRIM33, VAPA, MLEC, CCDC57, ORC5, SMC5, CHD4, EGFL7, TRAF3, GSTO1

Gene list: K562 TOFACITINIB 10NM 24H
